Organism: Homo sapiens
Source: Enrichr library LINCS L1000 CRISPR KO Consensus Sigs
Set type: genes differentially expressed after knockdown, knockout, mutation or overexpression of the named gene
Resource: https://maayanlab.cloud/sigcom-lincs/#/Download

Up-regulated or higher (247):
ACAT2 ACTB ACTG2 ADH5 ADI1 AK4 AKAP12 AKAP8 AKR1B10 AKR7A2 ALDH1A2 ALDH1A3 ALDH5A1 ALDH7A1 ALDOC ANXA1 AP3S1 APOBEC3B APOO ARHGAP26 ARHGEF4 ARL4A ASH2L ASRGL1 ATP6V0B
ATP6V1D ATP6V1H AVPI1 B3GNT2 BBOX1 BCL11A BDH2 BDNF CA11 CA2 CARHSP1 CARMIL1 CCK CCNB1IP1 CCNG1 CD200 CDH3 CEMIP CETN2 CHAC1 CKB CLDN10 CNN1 CNN2 COG5
COG7 COMMD10 COX7A2L CRABP2 CSGALNACT1 CSRP1 CST3 CSTA CTNNB1 CX3CL1 CXCR4 DAZAP2 DEFB1 DEFB4A DHRS3 DHRS9 DHTKD1 DIO2 DOK5 DSG3 E2F2 EFNB3 EIF2S3 EMX2 ERAP2
ETHE1 EXOSC4 FAXDC2 FEZ1 FGFBP1 FKBP1B FOLR1 FOXC1 FTO FXYD3 GABRP GAD1 GCA GCHFR GLUD1 GLUL GMPR GNG5 GNG7 GPI GPRC5A GPX1 GRAMD2B GREB1 GSN
GSTP1 GYPC HACD1 HIGD1A HLA-B HOMER1 HS2ST1 HSPD1 IDH2 IER3 IER3IP1 IFITM1 IFITM2 IFITM3 IGFBP2 IL32 ISG20 JPT1 KIF5C KLK10 KLK11 KLK12 KLK13 KRT13 KRT14
KRT15 KRT16 KRT17 KRT5 KRT6A KRT6B LAPTM5 LCN2 LGALS1 LGALS3 LMO4 LSM1 LTA4H LYZ MALL MAMLD1 MAOB MAP2K6 MED6 METRN MICB MPO MSLN MT1E MT1F
MT1G MT1H MT1HL1 MT1X MT2A MXI1 MXRA7 NANS NBL1 NDP NDUFS4 NME4 NME5 NMI NQO1 NREP NXT2 OASL OXA1L PAK1 PCLAF PCP4 PCSK1N PDCD4 PDE4B
PDE4D PDZK1IP1 PFKFB3 PHACTR1 PI3 PITPNC1 PLAUR PLIN3 PPP1R13B PPP1R16B PRPF4 PTK2 PUF60 RAB11FIP1 RASSF2 RBP1 RFC5 RHOF RNASET2 RNF167 RPL26 RRS1 S100A7 SAT1 SCARA3
SCGB1A1 SERPINB1 SERPINB2 SFRP1 SGK1 SLC15A2 SLC22A4 SLC24A3 SLC39A4 SLC47A1 SLC4A4 SLC6A14 SLPI SMARCD3 SMS SNAP25 SOSTDC1 SOX9 SPAG4 SPINT2 SPON1 SPRR1A SPRR2B SPRR3 SSBP2
ST6GALNAC2 STAP2 STAR STAT3 STOM TCEA1 TCL1A TGM1 TMOD1 TMPRSS11D TPM2 TPM4 TRAF4 TRIM29 TSPAN1 UQCRC2 WDR47 WFDC2 WIF1 ZFYVE21 ZNF185 ZNF277

Down-regulated or lower (242):
TSPAN12, ITGB1, CD1E, C2CD2, SLIT2, TOX3, FAP, GAL, JAM3, PDGFC, IFI44L, CDH11, ACKR3, ACSL1, CCN1, PPP1R14B, GNAI1, RANBP2, ID1, EPYC, REXO2, ADGRF5, CYP1A2, SPINK1, RPS4Y1,
COQ8A, FBLN2, ATP1B1, MAP7, BTBD3, DNAJA3, PNN, STAB1, ADH1B, CYP2A6, ST18, CCR2, IPO9, NOTCH2NLA, RNF128, FABP4, GSE1, SDC1, TCF4, PON3, GIMAP6, DEGS1, MMP3, GAREM1, LAMB1,
RXRA, SOX11, CREB1, CES3, TUBB2B, CD163, CXCL14, PIK3CA, S100A8, ABCC3, QPCT, FN1, DAAM1, LECT2, ZNF281, ABCG1, RRAGA, CNPY3, MEST, SAMSN1, SMARCC2, CXCL11, SHB, ALB, PIEZO1,
NBPF10, RGL2, ZNF302, GNAS, PHACTR2, NVL, ARHGAP29, EPHB2, RUNX1T1, FAM13A, EXPH5, ANXA10, COBLL1, INSM1, CPB1, RIPK4, C3, SNAI2, USP9Y, ACSL5, TDO2, CD36, APOB, AOX1, MAGEA4,
NPY1R, GREM1, FBXW12, HMOX1, SCD5, KDR, STEAP3, PAN2, PCDH9, SCAF4, EIF3A, RGS16, ACADVL, PTK2B, MMP1, SPG7, LGR5, AMACR, PTGER4, DNMT1, RUFY3, KANK1, BPHL, CST1, ADRA2A,
GATA3, TRIO, TXLNA, LIMCH1, SLCO4A1, MBP, HSD17B2, RGS1, TIMP3, PLCB4, DLC1, KCNS3, GOLIM4, LONP2, FRMD4A, HES1, NUAK1, NRP1, CSF1R, ITPR3, ZBED5, LIPG, BCL11B, UGT2B4, CLK2,
KDM5D, ADIPOQ, PXN, DPM3, CLGN, ATP9A, ABCA8, AVIL, TNS3, GSDMB, UGT2B28, TNFRSF17, SLC20A1, MAFB, PSMD2, CYP2C8, MICALL2, CDO1, TGFBI, NID2, ARID1A, DCLK1, SLCO1B3, NCOR2, IGFBP1,
ERG, CCNL2, DDX3Y, GUSB, CXADR, TNC, COL4A3, GADD45A, EIF1AY, HGF, MXRA5, ENAH, ANGPTL2, RTN4, NETO2, DAPK1, ERBB3, OSBPL3, JAG1, PIEZO2, THBS1, SLC29A1, AGTR1, PCDH17, MAGEA3,
AEBP1, ASPN, SLC26A2, GUCY1A1, REG3A, RETREG1, CRHBP, MAGEA6, TMEM176B, PILRB, TCTA, CYP39A1, CFTR, MMP13, ZBTB20, DDX39A, MTCL1, PLIN2, FNDC3B, NNMT, PLXND1, KRT20, FCGBP, SPOCK1, SPAG1,
SLC39A14, APMAP, PDLIM5, LRRC15, BAG6, ADH1C, PROM1, CD34, PCF11, NOTCH1, KCNN2, ADGRL4, TSC2, COL10A1, PPARG, SULT2A1, PTPRC

Set: SUV420H2
